Organism: Homo sapiens
Source: Enrichr library LINCS L1000 Chem Pert
Set type: genes differentially expressed after treatment with a drug or compound
Resource: https://clue.io/

Up-regulated or higher (70):
- ACKR1 (atypical chemokine receptor 1 (Duffy blood group))
- ALDH1A3 (aldehyde dehydrogenase 1 family member A3)
- ALDOC (aldolase, fructose-bisphosphate C)
- BASP1 (brain abundant membrane attached signal protein 1)
- BZW2 (basic leucine zipper and W2 domains 2)
- C6orf62 (chromosome 6 open reading frame 62)
- CCDC92 (coiled-coil domain containing 92)
- COL15A1 (collagen type XV alpha 1 chain)
- COL1A1 (collagen type I alpha 1 chain)
- COL1A2 (collagen type I alpha 2 chain)
- CRISPLD2 (cysteine rich secretory protein LCCL domain containing 2)
- CST3 (cystatin C)
- CYP51A1 (cytochrome P450 family 51 subfamily A member 1)
- DHCR24 (24-dehydrocholesterol reductase)
- DHCR7 (7-dehydrocholesterol reductase)
- DNAJC6 (DnaJ heat shock protein family (Hsp40) member C6)
- DUSP5 (dual specificity phosphatase 5)
- ECM1 (extracellular matrix protein 1)
- FADS2 (fatty acid desaturase 2)
- FDFT1 (farnesyl-diphosphate farnesyltransferase 1)
- GATA6 (GATA binding protein 6)
- GPNMB (glycoprotein nmb)
- GPRC5A (G protein-coupled receptor class C group 5 member A)
- GPX3 (glutathione peroxidase 3)
- GSTA1 (glutathione S-transferase alpha 1)
- GSTA4 (glutathione S-transferase alpha 4)
- HLA-DPA1 (major histocompatibility complex, class II, DP alpha 1)
- HLA-DRA (major histocompatibility complex, class II, DR alpha)
- HLA-DRB1 (major histocompatibility complex, class II, DR beta 1)
- HMGCR (3-hydroxy-3-methylglutaryl-CoA reductase)
- HMGCS1 (3-hydroxy-3-methylglutaryl-CoA synthase 1)
- IDI1 (isopentenyl-diphosphate delta isomerase 1)
- IDS (iduronate 2-sulfatase)
- INSIG1 (insulin induced gene 1)
- KLK11 (kallikrein related peptidase 11)
- LDLR (low density lipoprotein receptor)
- LPIN1 (lipin 1)
- LYZ (lysozyme)
- MAGEA12 (MAGE family member A12)
- MAGEA3 (MAGE family member A3)
- MAGEA6 (MAGE family member A6)
- MAMLD1 (mastermind like domain containing 1)
- MAP7 (microtubule associated protein 7)
- ME1 (malic enzyme 1)
- ME2 (malic enzyme 2)
- MGST3 (microsomal glutathione S-transferase 3)
- MSMO1 (methylsterol monooxygenase 1)
- NIBAN1 (niban apoptosis regulator 1)
- NR2F2 (nuclear receptor subfamily 2 group F member 2)
- NSDHL (NAD(P) dependent 3-beta-hydroxysteroid dehydrogenase NSDHL)
- NUPR1 (nuclear protein 1, transcriptional regulator)
- PAIP1 (poly(A) binding protein interacting protein 1)
- PLA2G2A (phospholipase A2 group IIA)
- PLXNC1 (plexin C1)
- RETREG1 (reticulophagy regulator 1)
- S100A10 (S100 calcium binding protein A10)
- S100A11 (S100 calcium binding protein A11)
- SCARB1 (scavenger receptor class B member 1)
- SCD (stearoyl-CoA desaturase)
- SQLE (squalene epoxidase)
- SREBF2 (sterol regulatory element binding transcription factor 2)
- SRPX (sushi repeat containing protein X-linked)
- ST3GAL5 (ST3 beta-galactoside alpha-2,3-sialyltransferase 5)
- TBC1D9 (TBC1 domain family member 9)
- TFPI (tissue factor pathway inhibitor)
- TIMP3 (TIMP metallopeptidase inhibitor 3)
- TM9SF3 (transmembrane 9 superfamily member 3)
- TPD52L1 (TPD52 like 1)
- VWF (von Willebrand factor)
- XIST (X inactive specific transcript)

Down-regulated or lower (25):
CEACAM1, CHI3L1, CHI3L2, CPM, CRABP1, DDX3Y, DMTF1, DUSP2, EGR3, ELANE, EXOSC4, GBE1, GJA1, IFI44L, JMJD6, KRT23, LTF, MCM4, MSX1, PTX3, RGCC, STC2, TACSTD2, TCIM, TMEM47

Set: LJP008 A375 24H-UNC0638-10
